Organism: Mus musculus
Source: Enrichr library RNAseq Automatic GEO Signatures Mouse
Set type: genes differentially expressed between conditions of a GEO RNA-seq study

Up-regulated or higher (250):
Kcnc2, Rassf10, Uncx, Myo16, Pgap1, Paqr8, Tmem132b, Pde4b, Klhl5, Vat1, Otp, Nkain1, Hdac9, Pxylp1, Ank3, Palld, Pam, Gpm6a, Lzts1, Rnd2, Cdc42ep4, Epha7, Sesn1, Tagln3, Spsb4,
Nsg2, Cbfa2t2, Minar2, Dbx1, Actr3b, Camk1d, Maml3, Fgfbp3, Nrxn1, Ralgps2, Cdh2, Kif21a, Rwdd3, Serping1, Mturn, Slc8a2, Mvb12b, Dnajc6, Coro2b, Arhgap18, Rab6b, Cdh4, Ppp2r2b, Nr4a2, Ddit4,
Map4, App, Mmd2, Kif1a, Rbfox3, Dusp8, Tox, Barhl1, Zfpm2, Abhd4, Galnt17, Lhx9, Klhl35, Pdgfra, Gpd2, Camk2d, Rabgap1l, Prickle2, Rtl5, Nrn1, Cdkn1c, Syt4, Adcyap1, Sema3c, Eif1b,
Zhx2, Ctnnd2, Nuak1, Ryr1, Rnf152, Adcy5, Pou3f2, Tmem108, Kcnk2, Irx2, Satb2, Apba1, Nhsl3, Nfasc, Clvs1, Sema5a, Gng12, Calcoco1, Ttc28, Cdh8, Sh3bgrl2, Veph1, Mycl, Uchl1, Gm11627,
Igfbpl1, Trp53i11, Tfap2a, Lrrtm1, Cabp1, Ebf3, Dst, Sox21, Fam110a, Bmpr1b, Cdk5r2, Cnih3, Psd3, Sorl1, Zmynd8, Sorbs2, Cpa4, Lima1, Abcd2, Rcan2, Scrn1, Mtss1, Ryr3, Ncam1, BC034090,
Crim1, Nhlh2, Sobp, Kcnn3, Elavl2, Neurog1, Ppp1r3g, Olfm1, Jag1, Trhr, Cacna2d1, Rapgef2, Nrcam, Marchf1, Rap2b, Gas1, Rab8b, Slc44a5, Syt7, Ldhb, Chst15, Igsf9b, Grm8, Sipa1l2, Pappa,
Igdcc3, Dab2ip, Tafa5, Aff3, Inpp4a, Id4, Sox3, Ntm, Sptbn2, Dmd, Igsf21, Mmd, Ptx3, Vxn, Vangl2, Enc1, Ypel2, Nkain3, Ntn4, Prdm12, Cntn2, Dlgap1, Insc, Kcng1, Cldn12,
Klf3, Tshz3, Fat4, Neo1, Sdc3, Map7, Wwc1, Qsox1, Fign, Tmem178b, Adgrl3, Tmem178, Fam184b, Nkain4, Znrf2, Heg1, Pcdh8, Gria3, Elavl4, Ppp1r17, Mmp14, Map3k13, Ndnf, Gjd2, Sema6d,
Lpar1, Sema6a, Rtn1, Cpeb2, Kctd15, St7, Pde1b, Susd4, Plcxd2, Ap3s1, Mtus2, B3galt2, Bcar1, Patj, Pianp, Frrs1l, Dcc, Pgm2l1, Plcd1, St8sia1, Myo6, Gabra2, Cadps2, Cdh6, Cotl1,
Prkce, Sh3kbp1, Akap6, Plxna4, Ntng2, Serinc5, Emx2, Lrrc4c, Barhl2, Gng3, Cplx2, Cdo1, Lrrn3, Nxn, Nckap5, Prmt8, Clstn1, Cnrip1, Ccdc177, Rcn1, Fam53b, Srrm4, Tnik, Palmd, Trim9

Down-regulated or lower (250):
Mcm7, Oprk1, Fzd5, Slc6a1, Rara, Tcerg1l, Cpne5, Dnah11, Epha4, Depdc1a, Hs6st2, Bub1, Sybu, Alpl, Mettl8, Slc18a2, Esco2, Ccna2, Rnd3, Cdc20, Rxrg, Matn2, Topbp1, Hmmr, Prn,
Tpx2, Olig2, Dlc1, Abracl, Grik3, Kif4, Depdc7, Lrrn1, Nin, Slitrk3, Hells, Cdc6, Rffl, Gad2, Mpped2, Blm, Mcm5, Shcbp1, Lbr, Acsl3, Pank4, Tfdp1, Top2a, Sgo2a, Espl1,
Kifc1, Carhsp1, Nrm, Elmo1, Hes5, Pcna, Grip1, Slc32a1, Arhgap11a, Helt, Trip13, Fbxo5, Cacna1c, Gad1, Myb, B3galnt2, Carmil1, Lmcd1, Dlx2, Hs2st1, Slc12a2, Dcbld1, E2f8, Six3, Bmper,
Vcam1, Rbbp8, Kif15, Lrp2, Tyro3, Egr3, Dlx6, Gpr17, Nrxn3, Gnl3, Zfp385b, Olig1, Cacna2d3, Nop56, Oprm1, Nuf2, Grm4, Glcci1, Dcbld2, Pola1, Mycn, Dlx5, Sp8, Cse1l, Shmt1,
Capn5, E2f2, Fam110b, Fgd3, Dlx1, Abat, Tmpo, Kirrel1, Esrrg, Gm16042, Isl1, Fgf3, Gpr88, Sp9, Birc5, Ascl1, Smc2, Zdhhc2, Fsd2, Nrip1, Foxm1, Rfc1, Rrm2, Septin6, Trim59,
Ebf1, Arhgef39, Anln, Clspn, Nudt4, Pip5k1b, St3gal1, Whrn, Vstm2a, Vrk1, Ncapd3, Uhrf1, Kif11, Aldh1a3, Prox1, Spag5, Slit1, Meis2, Cdca2, Mki67, Sowaha, Kif23, Lsamp, Tacc3, Slc25a12,
Thap2, Arl4d, Nrg1, Ncapd2, Ephb1, Tox3, Rad54l, Sox2, Amd1, Sinhcaf, Kif20a, Fancd2, Fkbp5, Angpt1, Zswim6, Wls, Cemip, Hey1, Gm10182, Slc25a13, Antxr1, Ccnb1, Aldh16a1, Prrx1, Gm13237,
Gucy1a1, Thsd7a, Gucy1b1, Gm45062, Mcm10, Yes1, Bub1b, Atad2, Plk4, Ube2ql1, Flrt2, Ncapg2, Ccne2, Tmcc3, Mgat4c, Cdca7l, Lfng, Pfn2, Ckap2, Ncaph, Tmem47, Kif2c, Dlgap5, Syt6, Stk33,
Frmd4a, Tjp3, Ercc6l, Ccnf, Ncapg, Add3, Fgd5, Rrm1, Pou3f4, Kif22, Smoc1, Arap1, Nek2, Atad5, Gm13889, Sulf2, Slbp, Vax1, Raph1, Tspan9, Lipg, Stk32c, Mybl2, Rgs8, Pou3f1,
Dbf4, Dclk2, Dll1, Cdc7, Htr7, Enox1, Prr11, Frmpd1, Rbp1, Hat1, Rasa3, Tk1, Has3, Cdca7, Suv39h2, Actr5, Tmem123, Shtn1, Cip2a, Cdt1, Gpr83, Arx, Zfp503, Rap1gap, Ect2

Gene set: Ganglionic Eminence Lge Gsx2 GSE162590 1
Study: GSE162590
